GSK3A knockdown 96h PC3
Homo sapiens, Enrichr library L1000 Kinase and GPCR Perturbations

Set type: genes differentially expressed after knockdown, knockout, mutation or overexpression of the named gene
Resource: https://clue.io/

Up-regulated or higher (300):
SNX1, H2AC8, CASP5, FLJ11710, TRIM48, ARHGAP26, CENPB, DSTYK, FMO4, PSCA, TTLL5, CLDN4, GABRB1, ST3GAL1, SYNGR1, TSPYL5, IL36A, DMPK, SIGLEC7, PIN4, BPHL, NTRK3, CSF1R, ZNF701, GRN,
LOC100093698, POLR2F, RAPGEF3, USP2, PPWD1, GLRX, NXPH3, LIMCH1, LRCH1, OLR1, CD2BP2, MRPL20, LGALS8, DRICH1, CACNG5, ITGAX, PTGS2, ZNF140, MAMLD1, DLG2, PITX3, TRMO, HTR2A, TRBC2, IL15RA,
CBLIF, IL23A, KCNJ5, TASP1, DKK2, INSIG1, NOD1, ANKRD6, ZNF518A, CD300A, LILRB5, LPIN1, RNPEPL1, MYOM2, FAM186A, KIR2DL4, KCND1, ATXN8OS, DAPP1, TRIM2, MAGEB4, PAFAH2, FAAP24, NCK1, RAB31,
LINC02249, ZFAND6, ARSD, MTM1, ZNF480, ZNF365, LOC92249, CACNG2, OASL, ELK1, GGTLC2, IL21, OR7E24, USP3, ITGB6, PAPPA2, TRPV5, NDP, PDE6H, MRPL4, CYP11A1, ARSF, GRB10, GPR107, OPRD1,
P4HB, MARF1, ST6GALNAC2, CCR6, ELSPBP1, ING4, AQP2, ADCY9, ATXN3, MINK1, EPN2, TCAP, STOML1, TMEM156, AKAP10, SSTR2, ROBO4, KCNV2, GPC1, PDXK, CLCN4, B9D2, PGRMC2, APOA2, RRAS,
PAK5, FHIP2B, CLDN14, CR1, GADD45A, SUSD4, IER3, SLC25A16, POPDC2, GRIN1, ALX3, RNASEL, TAS2R14, CADM1, CBARP, SLC6A13, ASCC1, SLC24A2, SNX2, VPS13D, TNFRSF14, MIER2, ZBTB48, DDIT4, ATP1B4,
CEP290, DAXX, KCNK2, SLTM, IFNW1, GPR75, ATP5PO, NCS1, UNC45A, ZNF430, E2F2, SOCS7, INF2, SLC19A4P, ZNF419, LOC100507009, LMTK1, HIVEP1, CEACAM4, KIR2DL1, FSTL4, STXBP5L, TTC23, PHEX, ARHGEF2,
LSM1, GOLGA6A, PSTPIP1, CHRNG, KLHL24, CST2, FER, RAP1GAP, REPS1, TRAPPC11, MC3R, CTSE, H4C8, INPP5K, ABCG1, AIF1, INHA, SIK2, MAGED2, RP2, CAPN3, FRMD4A, TBX4, NPHP4, BTBD7,
LOC729164, TIGAR, PDPK1, CKLF, ERCC5, CHRNB4, MATN1, EPHA5, LRRC37BP1, KRT24, IFNAR2, SUGP1, TRADD, ZNF254, BRME1, ARID5B, CXXC4, TEP1, KRABD4, ITGB2, TRPM3, HCN4, EFR3B, CUL9, CAMK1G,
HSD17B14, PYGL, ZNF484, CXCL6, FURIN, PACS2, NBR2, RYR2, RNPS1, BIN3-IT1, AAK1, GYS2, ACTN2, CFTR, LARP7, SNORA21, ARHGEF38, ZNF271P, RNF208, TNS1, HSD17B1, CERS6, SLC13A4, TMEM186, AP2S1,
LRTM1, ULK2, ISG20, HAUS6, ABI3BP, VDR, DLGAP2, OTUB1, DGKB, OR3A3, IBA57, RNF40, IGFBP2, CNTNAP3B, GRK6, NFATC3, LOC100294145, SEC22A, HSPA12A, H3-4, PPP1R10, CSF2RA, KDM6B, ZNF696, SLC25A10,
ECEL1, SOCS1, EPB41L5, NPFF, OPRK1, GREB1L, MTMR10, OPCML, BRAP, INSL3, SAFB2, INTS15, GRM5, OLFM1, BCL2L2, OR3A2, ATP2A1, P2RX2, MRTFA, ANXA9, VNN1, C22orf46P, MAP3K13, MYF5, HMOX1

Down-regulated or lower (300):
ABCA11P, ADGRF1, AEN, AIFM1, AIRE, AK1, ANAPC1, ANKMY1, ANKRD34C, ANP32E, APIP, ARF1, ARHGAP11A, ASNSD1, ATP13A2, ATXN7L1, BCCIP, BIRC5, BLCAP, BMPR1B, BOP1, CABIN1, CARS1, CASQ1, CATSPERZ,
CBY1, CCDC33, CCDC86, CCNA2, CCT6A, CDC20, CDC25A, CDK2, CDKAL1, CDX4, CENPI, CEP97, CFAP45, CFAP70, CHGA, CIAO1, CIITA, CLCC1, CLDN9, CLEC1B, CLIC4, CNBP, COLEC10, COPB2, COPS6,
COPS7B, COQ4, CRYGC, CSK, CSNK1G3, CTDSPL, DARS2, DCAKD, DCTN5, DCUN1D4, DDX17, DDX18, DGCR11, DMAC2, DNAI7, DNAJC11, DPF2, DSCC1, DUS2, EEF1A1, EEF1G, EEF2KMT, EFCAB6, ELAC1, ELAC2,
ELP5, ELP6, EMC1, ENOPH1, EPRS1, ERCC8, ERI3, ETFB, EXOSC2, FAM110D, FASTKD2, FIRRM, FKRP, FOXD2, FOXL1, FRS3, G3BP2, GART, GFRA3, GNGT1, GP2, GPR153, GSTM2, GYPA, GYPE,
H2BC3, H3-3B, HADH, HEATR1, HJURP, HNRNPA0, HNRNPA3P1, HTR1D, HTR3B, ICMT, IP6K1, IPO4, IPO5, IRS4, KAT2A, KCTD20, KDM4B, KDSR, KIF2C, KLHL1, KLK15, KPNB1, KRT37, LAPTM4B, LCN1,
LGMN, LMF2, LOC100506571, LOC79999, LORICRIN, LRFN4, LYN, MATN4, MBTPS2, MCM3, MLEC, MOCS3, MRC2, MRPS16, MRPS18C, MRTO4, MST1L, MTERF3, MTMR4, MYH1, NBL1, NCAPG2, NDUFAF5, NFE2L1, NFYA,
NIN, NIPSNAP1, NOC2L, NOS3, NPEPL1, NRF1, NSD2, NUP160, NUP85, NXT1, ODF1, OR2F1, OR2H1, ORAI2, OSM, OXA1L, OXT, PAFAH1B3, PAIP1, PARP1, PARP2, PAX3, PBX2, PCDHB1, PCDHGA1,
PCNP, PDCD2, PEX16, PF4V1, PGAP6, PHF7, PHKA1, PIN1, PIWIL1, PLK1, PLK4, PNLIPRP2, PNMA8A, POLA1, PPA2, PPFIA3, PPIL2, PPP1R3A, PPP2R5A, PRDM9, PRIM1, PRKACG, PSG11, PSMB1, PSMB10,
PSMB2, PUS7, RAB2A, RAB3GAP2, RAC2, RAD51, RALBP1, RAP2B, RASSF8, REV1, RHOT1, RIPK1, RITA1, RNLS, RPL13A, RPL21, RPL23A, RPL30, RPL3L, RPL7A, RPL9, RPLP0, RPS19, RPS29, RPS3,
RPS3A, RPS4X, RPS6, RRP1B, RS1, RUNDC3A, RUVBL1, RUVBL2, RWDD2A, RXRB, RXYLT1, SAA3P, SKIC3, SLC12A4, SLC18A3, SLC1A5, SLC29A2, SLC2A8, SLC30A1, SLC30A5, SLC35H1, SLC6A11, SMYD5, SNAPC4, SNTB2,
SNX24, SP2, SPACA1, SPR, SRM, SRSF1, STUB1, SUPT5H, TAAR3P, TAF6L, TASOR, TBX10, TEDC2, TMEM164, TMEM50A, TMEM80, TMX2, TNFSF4, TNIP1, TNK2, TPT1, TRAP1, TRBV10-2, TRIM44, TRMT44,
TSSK1B, TULP1, TWF1, TYMS, TYR, UBE4B, UPK3A, UQCRC1, VSIG10, WDR25, WDR77, WNT16, XPO1, ZC2HC1C, ZFTA, ZMPSTE24, ZMYND8, ZNF207, ZNF426, ZNF443, ZNF451, ZNF8, ZP2, ZSCAN5A, ZW10
